AE-69-CH29_1uM
Homo sapiens, Harmonizome dataset NIBR DRUG-seq U2OS MoA Box Gene Expression Profiles

Dose=1uM, 3-Pyridinecarboxylic acid, 1-(2-(((diphenylmethylene)amino)oxy)ethyl)-1,2,5,6-tetrahydro-, GAT-1 Inhibitors targeting SLC6A12 (Novartis, 4515)

Link: https://pubchem.ncbi.nlm.nih.gov/compound/4515
Set type: drug perturbation
Association: gene-drug perturbation associations by differential expression of gene following drug perturbation
Measurement: gene expression by RNA-seq

Increased expression (7):
BUD31, EIF4E2, PPDPF, FBXW5, GNA12, MANBAL, RHOG

Decreased expression (3):
- IGHMBP2 (immunoglobulin mu DNA binding protein 2)
- RCCD1 (RCC1 domain containing 1)
- SDHAF4 (succinate dehydrogenase complex assembly factor 4)
